# TTNPB-451

Organism: Homo sapiens
Source: Harmonizome dataset CMAP Signatures of Differentially Expressed Genes for Small Molecules
Set type: small molecule perturbation
Association: gene-small molecule associations by differential expression of gene following small molecule perturbation
Measurement: gene expression by microarray

Increased expression (99):
DST, ZNF536, RPS2, BMP7, DLG3, CD209, DHX9, RUNX1, TOB2, NSD2, AP5Z1, OVGP1, CPOX, CHRNA3, GADD45B, IFT25, KLHL9, EPS8L3, ERN2, FBXO38, POP1, HTR4, RBKS, CBX6, RNF141,
GDF10, ASCL1, ARHGEF11, CNOT2, CROT, SLC19A1, GRK5, SLC10A1, TRPC1, ITGB5, DCP1A, GBA1LP, ZBTB40, WWP2, FOXA2, VPS13D, BCR, SLC5A2, C6orf47, SLC67A1-AS, WIZ, PLPPR2, LAMP2, HP1BP3, AFF1,
MYL10, BCL7B, THOC1, CIITA, SPTBN1, FAM222B, GLRA2, ARHGEF28, MAP3K2, SNX1, INTS15, PLEKHO2, SNX19, CD5, TMEM187, FKBP8, B4GALT1, BCO1, KIR2DS1, FAM162A, IL11, TMED7, NIPAL3, RUNDC3A, PISD,
EGFR, TMEM176A, ATP7A, OGFRL1, MYCBP, ZC3H12A, CNTN1, ARFIP1, RIPPLY3, APBB2, TADA3, MCHR1, CD2BP2, EMC9, CDK17, FAM89B, FGD6, IL4R, TNK1, AK2, TSKU, TRD, CHMP5, PDCD2

Decreased expression (97):
MNT, DUSP8, DAGLA, WT1-AS, DLX4, HIVEP3, DRC4, GTPBP2, MC5R, FKBP6, CHRM4, STEEP1, CD70, SARAF, MAPKBP1, NUDT11, PAQR4, ZNF665, MAL, ZNF267, IL10RA, SLC9A1, ATXN2, CYP27B1, BCKDHA,
EVPL, LDHC, SERPINI2, SMARCD3, NDRG4, MT1M, CRYBB2P1, PLGRKT, NTSR1, TSPOAP1, ADAP2, GUCA2A, CDKN1A, MMP3, SSTR4, THNSL2, PCDHGB5, NPY, PARP16, EPX, DBNDD1, HYAL3, LOC441601, SLC17A9, NSUN7,
CHGB, KLHL25, DCC, PRSS21, PCOTH, SLC38A10, FCGR1BP, DNASE1L2, HOXA4, GAB2, STX5, BCAS4, HTR1B, SPINT1, FLRT1, DNAJA4, VPS9D1, AXIN1, PDE6A, PFAS, UNKL, MAFG, AAAS, VPS50, FOXJ1,
DNAJB2, CA6, DIO3, SEMA7A, REXO4, TRANK1, PENK, PNOC, LRRK1, GSTZ1, ADH7, P2RY6, MTERF4, DAPP1, DGKD, RGS17, GCNT1, CHRM5, GABBR1, MPPED1, NDNF, EDEM1
